Gene set: CPC009 VCAP 24H-BRD-K89224880-10.0
Species: Homo sapiens
Database: Enrichr library LINCS L1000 Chem Pert
Set type: genes differentially expressed after treatment with a drug or compound
Resource: https://clue.io/

Up-regulated or higher (57):
- ANKRD12 (ankyrin repeat domain 12)
- SMC1A (structural maintenance of chromosomes 1A)
- CD40 (CD40 molecule)
- PLXNA1 (plexin A1)
- PPP2R5B (protein phosphatase 2 regulatory subunit B'beta)
- GPRASP3 (G protein-coupled receptor associated sorting protein family member 3)
- SIKE1 (suppressor of IKBKE 1)
- AMZ2 (archaelysin family metallopeptidase 2)
- NTRK2 (neurotrophic receptor tyrosine kinase 2)
- RABL6 (RAB, member RAS oncogene family like 6)
- CANT1 (calcium activated nucleotidase 1)
- ERLIN1 (ER lipid raft associated 1)
- CLN3 (CLN3 lysosomal/endosomal transmembrane protein, battenin)
- ARHGAP12 (Rho GTPase activating protein 12)
- CPNE6 (copine 6)
- MBNL2 (muscleblind like splicing regulator 2)
- LYRM1 (LYR motif containing 1)
- CDKN1C (cyclin dependent kinase inhibitor 1C)
- CD55 (CD55 molecule (Cromer blood group))
- ERBB3 (erb-b2 receptor tyrosine kinase 3)
- ALDOB (aldolase, fructose-bisphosphate B)
- TLE6 (TLE family member 6, subcortical maternal complex member)
- BNC2 (basonuclin zinc finger protein 2)
- SLC3A2 (solute carrier family 3 member 2)
- NPRL2 (NPR2 like, GATOR1 complex subunit)
- APEH (acylaminoacyl-peptide hydrolase)
- BMP3 (bone morphogenetic protein 3)
- SPACA9 (sperm acrosome associated 9)
- LOXL1 (lysyl oxidase like 1)
- CCT8L2 (chaperonin containing TCP1 subunit 8 like 2)
- AMT (aminomethyltransferase)
- AGRN (agrin)
- ERGIC3 (ERGIC and golgi 3)
- LINC00472 (long independently transcribed non-coding RNA 472)
- CGGBP1 (CGG triplet repeat binding protein 1)
- ARID1A (AT-rich interaction domain 1A)
- B3GALT1 (beta-1,3-galactosyltransferase 1)
- EP300 (EP300 lysine acetyltransferase)
- PKP3 (plakophilin 3)
- APOE (apolipoprotein E)
- B9D2 (B9 domain containing 2)
- SYNGR3 (synaptogyrin 3)
- NRTN (neurturin)
- MYLK (myosin light chain kinase)
- LAX1 (lymphocyte transmembrane adaptor 1)
- CCZ1 (CCZ1 vacuolar protein trafficking and biogenesis associated)
- LOC389906
- TP53 (tumor protein p53)
- CDHR1 (cadherin related family member 1)
- MELK (maternal embryonic leucine zipper kinase)
- EGOT (eosinophil granule ontogeny transcript)
- PTK2B (protein tyrosine kinase 2 beta)
- C12orf43 (chromosome 12 open reading frame 43)
- CD81 (CD81 molecule)
- CASKIN2 (CASK interacting protein 2)
- CEP97 (centrosomal protein 97)
- NFIL3 (nuclear factor, interleukin 3 regulated)

Down-regulated or lower (43):
EIF3G, DTX2, CPOX, ABCA6, CASP2, RECK, DUSP4, TPD52L2, ABHD2, CSTF1, CTTN, LRIT1, APOE, BSPRY, ABCA5, DPP6, IKBKB, DDO, CNOT4, CABIN1, ARHGAP11A, RAI14, COPB2, ZNF821, MTCL1,
YRDC, EXTL1, CETN3, SPTAN1, NRG1, MICALL1, UBE3B, SMNDC1, ANO10, ATXN10, ANKRD34C, ZNF83, RRP12, ARSJ, ADK, CPNE3, FERMT2, ALG12
